Organism: Homo sapiens
Source: Harmonizome dataset Carcinogenome Chemical Perturbation Carcinogenicity Signatures
Set type: small molecule perturbation
Association: gene-small molecule perturbation associations by differential expression of gene following small molecule perturbation
Measurement: gene expression by L1000 assay

Increased expression (8):
- CXCR4 (C-X-C motif chemokine receptor 4)
- C2CD2 (C2 calcium dependent domain containing 2)
- STAT3 (signal transducer and activator of transcription 3)
- ACAA1 (acetyl-CoA acyltransferase 1)
- HBB (hemoglobin subunit beta)
- FCHO1 (FCH and mu domain containing endocytic adaptor 1)
- PLEKHJ1 (pleckstrin homology domain containing J1)
- AARSD1 (alanyl-tRNA synthetase domain containing 1)

Decreased expression (8):
CAB39, TXNDC9, ACOT9, CREB1, PPP2R5E, NLRP4, HS2ST1, REV1

Gene list: CRCGN017_MCF10A.WT.HP_24H:C18
acrolein 11.44 um perturbation at 24 h in MCF10A.WT.HP (Carcinogenome)
